CRCGN017_MCF10A.WT.HP_24H:F11
Homo sapiens, Harmonizome dataset Carcinogenome Chemical Perturbation Carcinogenicity Signatures

pyrimethamine 34.16 um perturbation at 24 h in MCF10A.WT.HP (Carcinogenome)

Set type: small molecule perturbation
Association: gene-small molecule perturbation associations by differential expression of gene following small molecule perturbation
Measurement: gene expression by L1000 assay

Increased expression (75):
- HBA1 (hemoglobin subunit alpha 1)
- AGR2 (anterior gradient 2, protein disulphide isomerase family member)
- P4HA2 (prolyl 4-hydroxylase subunit alpha 2)
- HBB (hemoglobin subunit beta)
- PTGS2 (prostaglandin-endoperoxide synthase 2)
- ST3GAL5 (ST3 beta-galactoside alpha-2,3-sialyltransferase 5)
- SESN1 (sestrin 1)
- RGS2 (regulator of G protein signaling 2)
- INPP1 (inositol polyphosphate-1-phosphatase)
- ACAA1 (acetyl-CoA acyltransferase 1)
- DDB2 (damage specific DNA binding protein 2)
- SLC27A3 (solute carrier family 27 member 3)
- CDPF1 (cysteine rich DPF motif domain containing 1)
- GALE (UDP-galactose-4-epimerase)
- SDR39U1 (short chain dehydrogenase/reductase family 39U member 1)
- PNKP (polynucleotide kinase 3'-phosphatase)
- PCNA (proliferating cell nuclear antigen)
- ECD (ecdysoneless cell cycle regulator)
- UBR7 (ubiquitin protein ligase E3 component n-recognin 7)
- PPARG (peroxisome proliferator activated receptor gamma)
- FIS1 (fission, mitochondrial 1)
- KRT18 (keratin 18)
- SKIC2 (SKI2 subunit of superkiller complex)
- AMDHD2 (amidohydrolase domain containing 2)
- PROCR (protein C receptor)
- GTF2IRD1 (GTF2I repeat domain containing 1)
- CBR1 (carbonyl reductase 1)
- POLA2 (DNA polymerase alpha 2, accessory subunit)
- FDXR (ferredoxin reductase)
- EIF3D (eukaryotic translation initiation factor 3 subunit D)
- THYN1 (thymocyte nuclear protein 1)
- MYL6B (myosin light chain 6B)
- CYBA (cytochrome b-245 alpha chain)
- MYBL2 (MYB proto-oncogene like 2)
- TBC1D10C (TBC1 domain family member 10C)
- PCBD1 (pterin-4 alpha-carbinolamine dehydratase 1)
- NDUFV1 (NADH:ubiquinone oxidoreductase core subunit V1)
- KYAT1 (kynurenine aminotransferase 1)
- MRPL16 (mitochondrial ribosomal protein L16)
- HDAC3 (histone deacetylase 3)
- EPHA2 (EPH receptor A2)
- TYK2 (tyrosine kinase 2)
- RCC1L (RCC1 like)
- SPAG7 (sperm associated antigen 7)
- FN3KRP (fructosamine 3 kinase related protein)
- NDUFB11 (NADH:ubiquinone oxidoreductase subunit B11)
- CCNG1 (cyclin G1)
- FKBP3 (FKBP prolyl isomerase 3)
- RABGGTA (Rab geranylgeranyltransferase subunit alpha)
- TRAPPC12 (trafficking protein particle complex subunit 12)
- ARAF (A-Raf proto-oncogene, serine/threonine kinase)
- MRPS16 (mitochondrial ribosomal protein S16)
- RWDD1 (RWD domain containing 1)
- DNAJC9 (DnaJ heat shock protein family (Hsp40) member C9)
- ASL (argininosuccinate lyase)
- MPST (mercaptopyruvate sulfurtransferase)
- XPC (XPC complex subunit, DNA damage recognition and repair factor)
- ALDOC (aldolase, fructose-bisphosphate C)
- POLD4 (DNA polymerase delta 4, accessory subunit)
- PARP2 (poly(ADP-ribose) polymerase 2)
- CDC45 (cell division cycle 45)
- COPS6 (COP9 signalosome subunit 6)
- ASCC2 (activating signal cointegrator 1 complex subunit 2)
- PRAF2 (PRA1 domain family member 2)
- ARFGAP2 (ARF GTPase activating protein 2)
- TFB1M (transcription factor B1, mitochondrial)
- FUCA1 (alpha-L-fucosidase 1)
- TNFRSF10B (TNF receptor superfamily member 10b)
- RFC2 (replication factor C subunit 2)
- ECI2 (enoyl-CoA delta isomerase 2)
- MAGED1 (MAGE family member D1)
- HSPA4L (heat shock protein family A (Hsp70) member 4 like)
- TEX264 (testis expressed 264, ER-phagy receptor)
- HMGN3 (high mobility group nucleosomal binding domain 3)
- JMJD7 (jumonji domain containing 7)

Decreased expression (161):
KRT14, CDC20, PSRC1, PGAM4, CRK, UBE2C, PPP2R5E, ITFG1, TARBP1, SLC5A6, MSN, KIF20A, PLK1, CDKN1B, HMGCR, TOP2A, AURKA, MSMO1, DIPK1A, CCT5, CCNB1, RBM12B, SMG1, CDCA8, CILK1,
KIF4A, RNASE2, SLC25A32, PTPRG, BUB1B, SPRED2, IGF2BP2, PFN1, SERPINB10, MT1X, KIF14, NAALAD2, EXT1, VEZT, HS2ST1, CCL23, KCNIP2, KIF11, CER1, CSRNP2, CDADC1, CHRNA10, MT2A, ASPM, NRF1,
PRKCG, KCNK5, BCORL1, CEBPD, ZNF518A, ADGRL1, NTF3, CYP2R1, SLC6A13, NOX1, ATRNL1, FUT4, FOXD2, LBR, POU3F3, WASHC4, PCDH8, USB1, GNAL, RAB33A, LSM14B, PSMB8, PAFAH1B1, GAP43, CDC42,
MEGF8, GAN, QRICH1, FXYD7, KLHDC8A, ZNF778, FERMT2, NRIP2, CDX2, NOPCHAP1, CNN3, CRX, PPP3R1, NRDE2, TET3, HSD11B2, PLEKHB2, HTD2, PHF24, BRSK2, NCAPD2, CEP55, OGFOD1, ANKRD10, ZNF573,
CENPE, TRPC4, BBS10, AZIN1, TMEM127, CDK5R2, IL3, BTBD8, SLC2A14, SATB2, DBF4B, ABHD18, NUSAP1, ARID4B, ARHGAP11A, MAPK4, GABRA2, NHLH1, CHRFAM7A, DNAJA2, PTCH2, LRP6, NOL10, EXTL1, CNKSR3,
BRWD1, CSAD, METTL4, PGK1, APOA1, FJX1, FRZB, ANXA2, NANOS2, KCNJ14, TAF4, UBTD1, MMP9, GNAT2, ACTR3, H2BC6, E2F5, THY1, SRF, INSIG1, NLK, TAF2, TIMM50, ANKRD55, DENND5B,
EGR4, SPMAP2, SHISAL1, SPATA1, PCDHGA1, EXO5, EHD4, GPR25, STRN3, FLNA, CD300C
